Organism: Homo sapiens
Source: Harmonizome dataset NIBR DRUG-seq U2OS MoA Box Gene Expression Profiles
Set type: drug perturbation
Association: gene-drug perturbation associations by differential expression of gene following drug perturbation
Measurement: gene expression by RNA-seq

Increased expression (16):
- DMD (dystrophin)
- DDTL (D-dopachrome tautomerase like)
- ATP5PO (ATP synthase peripheral stalk subunit OSCP)
- UQCRQ (ubiquinol-cytochrome c reductase complex III subunit VII)
- FAU (FAU ubiquitin like and ribosomal protein S30 fusion)
- RBX1 (ring-box 1)
- TUBA1B (tubulin alpha 1b)
- RPS23 (ribosomal protein S23)
- LSM7 (LSM7 homolog, U6 small nuclear RNA and mRNA degradation associated)
- UBC (ubiquitin C)
- CHCHD2 (coiled-coil-helix-coiled-coil-helix domain containing 2)
- NDUFB11 (NADH:ubiquinone oxidoreductase subunit B11)
- NDUFB2 (NADH:ubiquinone oxidoreductase subunit B2)
- RPS13 (ribosomal protein S13)
- PFDN5 (prefoldin subunit 5)
- SNRPD3 (small nuclear ribonucleoprotein D3 polypeptide)

Decreased expression (2):
- LGALS3BP (galectin 3 binding protein)
- TACC3 (transforming acidic coiled-coil containing protein 3)

Set: BE-76-XL76_1uM
Dose=1uM, (1-Carbamoyl-3-{[(1R,3S,5R)-3-(3-chloro-2-fluoro-benzylcarbamoyl)-2-aza-bicyclo[3.1.0]hexane-2-carbonyl]-amino}-1H-indol-5-yloxy)-acetic acid, Complement Factor D (CFD) Inhibitor targeting CFD (Novartis, 68284110)
Link: https://pubchem.ncbi.nlm.nih.gov/compound/68284110
